GSE109565 12 V 11 GLYPHOSATE HUMAN
Homo sapiens, Enrichr library RummaGEO DrugPerturbations 2025

Study: GSE109565
Set type: genes differentially expressed after treatment with a drug or compound
Resource: https://rummageo.com/

Up-regulated or higher (485):
ABCB6, ABCC2, ABCC3, ABCG2, ABHD4, ABHD5, ABI3, ABLIM3, ACKR3, ACSL5, ACTG1, ADAM12, ADAM23, ADAMTS12, ADAMTS15, ADAMTSL1, ADCY9, AFAP1L2, AGXT, AHRR, AJUBA, AKAP12, AKAP17A, ALDH1A3, ALDH2,
ALDH3A1, ALDH3A2, ALS2CL, AMIGO2, AMPD3, ANKRD13C, AOPEP, APCDD1L, AREG, ARHGEF26, ARMC9, ARNT2, ASAP1, ATAT1, ATF3, ATG16L1, ATG16L2, ATL1, ATP10D, ATP2A2, ATP6V0E2, ATP6V1A, B4GALT1, BAG3, BCL3,
BIRC3, BMF, BNC1, BOD1, C11orf24, C12orf71, C1QTNF1, C4B_2, CA12, CABLES1, CACNA2D3, CALB2, CARD10, CCDC80, CCDC85B, CCDC9B, CCNL1, CCNL2, CD9, CDC42BPA, CDC42EP3, CDCP1, CDH17, CDK15, CDK5RAP2,
CDKN1B, CDPF1, CEMIP, CEP250, CES2, CLMP, CLTCL1, CNN2, COL14A1, COL1A1, COL4A6, COL5A1, COL7A1, COLEC10, CPEB4, CRIM1, CRISPLD2, CRMP1, CTTN, CUL1, CXCL1, CXCL8, CYB561A3, CYB5A, CYP19A1,
CYP1A1, CYP1A2, CYP1B1, CYP2B6, CYP2C19, CYP4F11, CYP7A1, DBH, DDB1, DDIT4, DENND2A, DEPTOR, DGKD, DHRS3, DNAH5, DOCK5, DOK7, DST, DSTN, DTNA, DYDC2, DYSF, ECHDC2, EDIL3, EFNA5,
ELFN2, ENAH, EPYC, ERBIN, ERCC6, EREG, ESPN, ETS2, EVC, EXT1, F2RL2, FAH, FAM107B, FAM171A1, FAM43A, FAT2, FBLN1, FBXW10B, FGD4, FGF7, FHDC1, FLG, FLNA, FMN1, FOSL1,
FOSL2, FRMD4A, FSIP2, FST, FTH1, FTL, FTSJ1, FUT6, FZD7, G6PC1, GABRE, GADD45A, GAGE12E, GAGE12F, GALNT10, GALNT2, GALNT5, GAREM1, GAS6, GCLM, GDF15, GLDN, GLIPR1, GLS2, GNAZ,
GNG12, GNGT2, GOLGA8R, GPAM, GPRC5A, GPX2, GPX3, GRIN2B, GSDME, GSR, HECW2, HEG1, HIF1A, HIPK2, HLA-A, HLA-F, HMCN1, HNF1A, HOOK2, HRNR, HSP90AA1, IARS1, IDS, IER3, IFNGR1,
IGFBP1, IGFBP3, IL15RA, IL17RB, IL1RAP, IL21R, IL24, IL31RA, IL32, IL6ST, INSYN2B, IQCN, IRF2BPL, IRS2, ITGA11, ITGB1, ITGB3, ITGB4, ITIH5, JARID2, JUN, KCNK6, KIAA0930, KIAA1671, KIFC3,
KLHL5, KYAT1, KYNU, LACC1, LACTB, LDLR, LENG8, LEPROT, LGR5, LHFPL6, LLGL2, LNX1, LONP1, LPCAT1, LPP, LRP5, LRP8, LUM, LYZ, MAFF, MAFG, MAPK6, MAPK8IP3, MB21D2, MBL2,
MCCC1, MEF2A, MFNG, MLLT1, MLXIPL, MMP14, MMP2, MN1, MOGAT3, MOK, MPRIP, MRAS, MROH1, MROH2A, MTSS2, MUC13, MXRA7, MYADM, MYC, MYH9, MYLK, MYO10, MYO15B, MYOF, NABP1,
NAMPT, NBPF1, NBPF19, NCEH1, NCF2, NCKAP5, NDST1, NEDD9, NFE2, NFE2L2, NFKBIZ, NFYB, NHERF2, NKD2, NLRC5, NMT2, NNMT, NPEPPS, NTN4, NTNG2, NXN, OGFRL1, OR2T33, OR2T8, PACSIN2,
PALLD, PAPPA, PARD6B, PCDHGC3, PCK1, PCSK5, PCSK6, PDCD4, PDE7B, PDLIM2, PFKFB4, PFKP, PGA4, PGPEP1, PHACTR1, PHACTR2, PHGDH, PHLDA1, PHOSPHO1, PIEZO2, PIP4K2A, PKM, PKN2, PLEC, PLEKHF1,
PLEKHG4, PLEKHS1, PLOD2, PLPP6, PNPLA3, PORCN, POTEF, PPARA, PPP1R15A, PPP3CA, PRKCA, PRKD3, PRUNE2, PTGFRN, PTGR1, PTPN1, PTPRE, PTPRJ, PTPRM, PTTG1IP, PXDN, PXK, PZP, RAB7B, RAP1GAP,
RASD1, RASD2, RASSF6, RAX2, RCN1, RNF213, ROBO1, ROCK2, RORA, RPTN, RRAD, RUNX2, S100A8, S100A9, SACS, SAMD12, SAMD4A, SCG5, SDC3, SEC14L2, SEC14L3, SEMA4F, SEPTIN9, SERPINB2, SERPINE1,
SERTAD2, SGK3, SH3BGRL3, SH3BP4, SH3GL1, SHISAL1, SIRAL2, SLC12A8, SLC14A1, SLC1A5, SLC22A4, SLC23A1, SLC25A18, SLC25A37, SLC26A2, SLC2A1, SLC37A2, SLC44A1, SLC47A1, SLC47A2, SLC6A6, SLC7A11, SLC7A5, SLC9A9, SMAD3,
SNAI2, SNX18, SOCS2, SP6, SPANXA2, SPANXB1, SRGN, SRSF5, SRXN1, SSH1, ST3GAL5, STC2, STK17B, STK32B, STON2, STS, SUSD1, SUSD4, SYNJ2, SYT15B, TAB3, TALDO1, TAS2R14, TBC1D3L, TENM2,
TFAP2A, TGFA, TGFB2, TGFBI, THBS1, TIMP3, TIPARP, TLK1, TLR5, TM4SF1, TMEM138, TMEM156, TMEM158, TNFAIP2, TNFRSF11B, TNFSF14, TNS3, TPM1, TPM4, TPRA1, TRAF1, TRAM2, TRIM10, TRIM15, TRIM16,
TRIM25, TRIM55, TRPM8, TSKU, TTR, TTYH3, TUBA1A, TUFT1, TXN2, TXNRD1, UGCG, UGT1A1, UGT1A3, UGT1A4, UGT1A6, UGT1A9, VASN, VDR, VEGFA, VMP1, VPS72, VSIG2, VSTM2L, VWCE, WNT7B,
YIF1B, YWHAG, YWHAQ, ZBED11, ZBTB38, ZFAND5, ZIC2, ZMIZ1, ZNF367, ZNF395

Down-regulated or lower (468):
CCDC3, MOB3B, TMSB4X, FBF1, ADTRP, HABP2, PER1, SMC4, JADE2, DPP4, FREM1, INHBC, UGT2B11, ACSM3, PRKG1, NALCN, CILP, PTPRR, CYP3A7-CYP3A51P, C1QL1, EMP1, PRLR, HJV, CD177, GC,
NEURL1B, SLC2A2, PTPRQ, TGFBR2, PPL, PER3, S1PR3, ITGA7, VEPH1, SCPEP1, PDZD8, KANK2, KRT4, PDZK1IP1, AMOTL1, GSTA1, OSR1, CTSD, RARA, ZNF80, CDKN2C, GALNT1, ANXA4, TDO2, DKK1,
PCDH20, TRABD2B, ITGA10, DDR1, KCTD16, KIF20A, PLXNA2, NFIA, CPB2, PYGB, IGFL1, BAAT, ADGRB2, EPHX1, WSCD1, DEFB1, TNFRSF19, NT5C1B-RDH14, EXTL3, PAPSS2, GJA1, CYBRD1, C2CD4A, RCAN2, CAMK2D,
ARHGAP21, CYP4A11, FBXO2, ZNF135, PDGFRB, GHR, SULF1, CHI3L1, DAB2IP, TM4SF4, HERC3, SFTPA2, FAM180A, TFEB, MGP, GPC5, HEPACAM2, DAPK2, PLCL1, BMP2, CASTOR2, GLB1, SPINK1, EPAS1, ITGA1,
CYP2E1, SELENOP, NECTIN3, PARM1, RORB, CD82, HSD17B4, GPC6, SEMA3E, FREM2, LTBP3, IGFBP2, EMP2, NXPH4, MCTP1, KLHL30, GPRIN3, RASSF3, TRNP1, TF, SLC27A3, GLS2, RIMBP3B, SLTM, GUCY1A1,
MRS2, CD109, SEMA3C, SCEL, S100A4, SDC1, METRN, MMP28, NRXN3, MAP1B, SUMF2, AFM, SCARA3, TMPRSS6, ITGA3, PTN, UGT2A3, RDH16, FOXD2, EIF4EBP2, SESN3, ADH1C, PRICKLE1, ZNF704, CRTAP,
MAP4K1, SPTSSA, GALM, PRKG2, GLUL, WWC1, SCN1B, ID1, KCNJ16, POC1B-GALNT4, ANKH, ACSS2, ALDH1L1, RHOBTB3, CX3CL1, PLA1A, HSD17B6, CYP4F22, KRT14, ADRA1A, KRT19, GKN1, NRXN1, TGFBR3, PARD3B,
JAG1, COL3A1, PM20D1, FURIN, C1QTNF7, KLF13, PPP1R1A, TMT1B, PCDH7, CD180, ST6GAL1, FRAS1, CD70, CYSTM1, PPARGC1A, EGLN3, THRA, KCNJ3, SELENBP1, MMP7, EHD2, IGFBP5, DUSP10, RIMS1, ADH1A,
PLCL2, ZNF219, UGT2B17, IER5L, SIPA1L2, PPP1R3B, DIO2, C1orf198, TIMP1, C5, CXCL13, SIM1, CCND1, GTF2H2C, IGFBP7, PDK2, PLXDC2, DAB2, BCL2L11, SEMA3A, CCDC121, CES1, POSTN, ERBB2, SPAM1,
PCOLCE, PHGDH, LAMA1, RDX, GGCX, SLC38A2, ROBO2, PODXL, UGT2B15, CELSR2, IP6K3, LAMP5, LSP1, CBLN2, FLRT2, TFPI2, STC1, MGAM, CST3, COL8A1, LGALSL, DRAXIN, PWWP3B, PLPP3, AHNAK2,
SGK1, PDIA4, PFKFB3, DCDC2, SLC38A4, OCLN, ZFP36L2, NOTCH1, GPR139, TTR, AUTS2, RNF150, AKR1C1, DTX4, ALCAM, CYP4Z1, CA9, NAV3, HPX, MMP16, KNG1, FN1, MAP4K2, PPP1R3C, TIMP2,
APOC1, ST8SIA4, KCNB1, ANXA13, KHDRBS3, PRR5L, TNXB, PLCXD3, ARL4A, SLIT3, STING1, SORBS1, LY6E, DHDDS, PIK3R1, CCN2, GATM, OGDHL, SLC1A4, AGR2, ANXA3, SOS1, FMO4, NPR1, CNN3,
HSPB1, GRB7, ELOVL7, SCGN, SUSD2, SERPINI1, PLIN4, FOXA1, TMT1A, PRKCSH, EYA4, GFRA1, CXCL10, LAMB1, ADGRF5, TJP3, SPRY1, VSIG1, TMEM97, CDC42EP4, CTDSP2, APOH, CDC42EP1, SPTSSB, TNS2,
HHEX, DHCR24, C4B, SYNE2, C1orf74, CLIC5, LPL, BHLHE41, ID3, ITIH2, TENT5A, ADH1B, UBN1, BCAM, CA2, AGXT, ANPEP, MKNK2, SFRP2, PDXK, DPYS, ABHD12, CNOT12, TEKT1, HDAC5,
NDST4, PLCD3, DPYD, CAV1, GPNMB, RGS4, PSMA7, ADGRL3, OLFML2A, LRRTM3, FAM13A, CTDSPL, EFEMP1, C4A, CDH17, RASGEF1B, APOA2, MINDY4, LGALS8, TXNIP, S100A10, ADGRL2, CD59, HACD2, PCDH9,
PTCH1, MSI2, PITPNM3, AGPAT2, H3C13, KLF5, SAMD11, SERPINA4, CDC42BPG, SH2D3C, APOE, CLU, HOXB13, COBLL1, APOBEC3G, RAB11FIP4, CKB, B3GNT3, CAV2, F2RL1, CD93, SYT7, ADGRG6, CRYAB, SERPINA7,
NHERF1, MGAM2, NUPR1, FZR1, IGFBP4, ADCY8, TECRL, LHX8, SPOCK3, CPED1, PRRG4, SPATS2L, UBP1, RAB37, CCDC85A, PEG10, HSD17B13, AOX1, CDH18, SERPINF2, ARHGAP20, TPTEP2-CSNK1E, HMGCS2, ITGA6, CYP2C8,
PLGLB2, AKR1C2, SLIT2, TLE2, VTN, RTL4, ALDH1B1, FMO3, SLC4A4, H1-0, SORL1, ABCC9, IRF6, CERS2, KRT16, ACSM2A, RHOU, DIDO1, ARHGAP29, ASS1, COQ9, SEMA3D, AHSG, CCDC152, C1D,
SLC40A1, PCDH18, CTSF, ANKRD33B, ST8SIA1, RAB3B, SCNN1A, NAV2, H6PD, MAZ, CFH, AHNAK, SMAD9, KLHL4, USP2, IGFBP6, NEB, PON1
